# BRD-K37719063

Organism: Homo sapiens
Source: Harmonizome dataset LINCS L1000 CMAP Chemical Perturbation Consensus Signatures
Set type: small molecule perturbation
Association: gene-small molecule associations by differential expression of gene following small molecule perturbation
Measurement: gene expression by L1000 assay

Increased expression (161):
SRPX, IER3, UBAP2L, RASA3, FUT2, LOC202181, ENTREP3, FCER2, TFPI2, FAT1, DLG5, PYGL, ABTB2, DOCK1, ECE1, IPO9, MYC, SNAI1, IL36R, KCNE2, TRIP6, NFIC, MUC1, MSN, NCOR2,
FXYD5, ABCA3, CNN3, FARP1, BAG1, MET, TLX1, CA9, TSC22D4, TAGLN2, TNPO3, ZNF324B, ARSD, PMP2, WWC1, SPTBN5, PGC, IKBKB, FRMD4A, FUT7, PPP2R3A, VPS13D, ENOSF1, CTNNA1, KRT81,
PARD3, GPR12, COTL1, CACNB1, ANKFY1, SLC67A1, HYDIN, SAV1, PLAT, TYR, PVR, MIA, ADAM5, HIPK2, HIP1, INPP1, SCNN1B, MFNG, RHOG, GGA2, MKRN3, HUWE1, ENTREP1, MAN2B1, GABBR2,
FCGBP, KLF15, CEP250, SSRP1, ZMYND10, ATP4A, METTL25B, PIGR, GHRH, OTOF, PDCD11, HTR1D, POSTN, PXDC1, TGM4, IRS2, N4BP3, NRCAM, PFKFB4, CD37, PTPN7, CBX6, VIM, BCL2L11, CSNK2A1,
ACTN4, STXBP1, TMC6, BCKDK, FHOD1, AP1B1, TNIK, PAPPA, GAST, CREB3L2, FBN2, NAV2, ARNT2, C1QL1, IQCE, EIF6, KCNQ3, SEMA3G, APOE, NFKB1, NKX2-1, CLDN18, LPP, LAPTM5, CLK2,
AKAP13, ST7, SIRT6, LIMK1, SLC22A7, TCF7L1, MICALL1, GBF1, FLI1, BRD4, LRRC23, ESPN, NBPF10, MELTF, HOOK2, DNM1, HLCS, TRAM2, GPRC5A, RABEP1, ALOX15, TNC, ACE, BCAR3, DENND1C,
KDM4B, ARHGEF11, CLEC16A, CTSB, DNAJC4, MED1, PER1, CS, POLDIP2, CD151, TCOF1

Decreased expression (202):
OMD, PDLIM3, GALNT1, COL11A1, ASPN, COMP, ECM2, OLFML1, TNFAIP6, IAPP, CLEC7A, CSRP3, GZMH, SMPX, PPP2R2A, CHN2, PRPH2, LDB3, MYOM2, TMEM11, DUT, UPK1A, DACT1, SYT1, EPYC,
LRRC15, ST18, LRCH1, TTK, TDP2, PNLIP, COL10A1, PPP3CB, INTS8, ADIRF, FAM162A, MRPL20, TMEM35A, CCN6, METTL2B, POLR3B, SFRP4, CASQ1, GYG1, TTTY15, ANO3, PRR5L, CSTF1, TPM3, TMEM106C,
HMMR, PSMD5, ZNF200, REG1B, CKM, NIPSNAP3B, GZMK, SOX15, CEL, FAM8A1, ACOX1, RDH14, NDC80, NEB, DTWD1, TTC1, MTERF3, MANSC1, RACGAP1, CASQ2, MYT1L, MATN3, CDC45, INTS6, RLIG1,
MYCN, FKBP14, YIPF4, PARPBP, FOLR3, COL8A2, MRS2, PLBD1, DEFB126, CCN4, EIF4E2, MYL2, CCNB2, EGR4, RPS15A, IFT25, TBC1D30, STEAP1, CRTAM, SLC35F5, ZCCHC10, PLN, ORC4, MYOZ2, DKFZP586I1420,
LEMD3, WASL, COL5A2, ZNF484, TUT7, ANKRD46, SP4, KIF15, MFAP3, ZNF492, CORIN, PPP1CC, PRF1, PDLIM5, CCN5, ATF2, SAR1B, RP2, SORL1, MACO1, ZNF124, KCNAB1, PRKAB2, NINJ2, MYOZ1,
CILP, BTBD8, BTN1A1, SPAST, PIP4K2C, NR2C1, ACSL6, IDS, MAT2B, F11R, POLQ, DHRS7B, ADRB2, RPS21, GZMB, CACNA2D3, PDCL, RRM2, PDS5B, SYNPO2L, FZD5, UPK3A, GPRASP3, HAUS3, RPP40,
MAN1A1, BLZF1, ASTE1, B3GALT2, SGCD, RNF34, ZKSCAN4, CDH10, SLC44A1, DOP1A, GNLY, TRDN, ZNF571, COL14A1, CABYR, SPAG11B, MN1, HSP90B2P, ZNF223, TSNAX, TNNC2, RECQL, CEP76, THYN1, TMEM242,
RFPL1S, CDK1, TMCO1, OGN, DUSP26, VPS4B, CCDC186, VPREB1, ATP5ME, POLR2G, NDUFB8, DGKB, RYR2, ZNF443, SNAP29, KARS1, KCNMA1, PSMA6, SEC22A, ORC5, ZNF770, NUP42, MAP3K7, AGL, CISD1,
C10orf88, TBCC
